influenza A_mouse_lymph node, 3 days post-infection_GSE57453_microbe:331
Mus musculus, Enrichr library Microbe Perturbations from GEO

Study: GSE57453
Set type: genes differentially expressed after infection
Resource: http://www.ncbi.nlm.nih.gov/geo/

Up-regulated or higher (356):
Zfas1 Atp5mj 9930111J21Rik2 Sp140l1 A530040E14Rik Actbl2 Apobec1 Apobec3 Arhgap26 Arhgef12 Arid5b Atp5mc2 Atp6v1f Avl9 B2m Bank1 BC028528 BC094916 Bcl11a Birc3 Blnk Bmp2k Iglv1 Bst2 Btg1
Sp140l2 Capg Capza2 Casp1 Casp4 Ccdc174 Ccl5 Ccni Ccnk Ccr7 Ccser2 Cct2 Cd164 Cd180 Cd19 Cd22 Cd24a Cd274 Cd37 Cd47 Cd53 Cd69 Cd72 Cd74 Cd79a
Cd86 Cfdp1 Chmp4b Clic4 Commd6 Cr2 Csde1 Ctla4 Ctsh Ctso Ctss Cxcl2 Cxcr4 Cyba Cybb Cytip D130062J21Rik Daxx Dazap2 Dcpp1 Ddx60 Dennd4a Dnajb9 Dock10 Dpp4
Dtx3l Dusp1 Dusp10 Ebf1 Eif1 Eif2ak2 Eif2s3x Emg1 Epc2 Fam107b Fam111a Fam43a Fcf1 Fchsd2 Fcmr Fcrl1 Fnbp4 Fndc3a Fos Fosb Gatad2b Gbp11 Gbp2 Gbp4 Gbp5
Gbp6 Gbp7 Gbp8 Gbp9 Gdap10 Gdi2 Ghitm Gimap6 Gm10825 Gm12250 Gm13363 Ubb-ps Gvin2 Gm5431 Gm5643 Hnrnpa1l2-ps2 Gm614 Gm6981 Gvin-ps3 Gvin4 Gpr171 Gpr18 Gramd2b Gvin1 Gzma
H1f2 H2-Aa H2-Ab1 H2-DMa H2-DMb2 H2-Eb1 H2-Oa H2-Ob H2-Q6 H2-Q8 H2-T10 H2-T23 H2-T24 H2-T22 H3f3b Herc6 Hnrnpa1 Hnrnpc Ifit3b Ifi203 Ifi27l2a Ifi30 Ifi35 Ifi47 Ifih1
Ifit1 Ifit2 Ifit3 Ifitm2 Ifitm3 Ighv1-72 Igkv6-23 Iigp1b Ikzf3 Irf2 Irf7 Irf9 Irgm1 Irgm2 Irs2 Isg15 Isg20 Junb Klf6 Klhl24 Kpna1 Laptm4a Lgals8 Lgals9 Lncpint
Lmo2 Ly6c1 Ly6e Ly6a Ly86 Lyn Lyset Mapk1ip1l Marchf6 Mef2c Mettl3 Mir703 Ifi211 Mpeg1 Mrpl30 Mrps18c Mrto4 Ms4a1 Ms4a4c Mtdh Mtpn Mx2 Myo1e Nampt Ndufb7
Nedd8 Nfkb1 Nmi Nop53 Nop58 Nucb2 Oas2 Oas3 Oasl2 Ogfr Oser1 P2ry10 Parp14 Patl1 Pax5 Pfdn4 Phb2 Phf11a Phf11c Phip Pik3ap1 Plac8 Plaur Plek Plk1
Plk2 Pml Pnpt1 Pole3 Pou2af1 Ppa1 Psma2 Psma3 Psmc3 Psmd4 Psme1 Psme2 Psme2b Ifi213 Ifi209 RAB1 Rab30 Rab8a Ralgps2 Ranbp1 Rap1b Rasgef1b Rasgrp3 Rbm3 Rbm7
Rel Rgs2 Rigi Rnase6 Rnf213 Rnf7 Rpl13 Rpl23 Rpl4 Rps10 Rsad2 Rtp4 S100a11 S100a9 Samd9l Samhd1 Sar1a Sars1 Scd1 Sell Serinc1 Serinc3 Serp1 Sesn1 Setdb2
Sik1 Sla Slc25a3 Slc38a2 Slfn1 Slfn5 Smap2 Smchd1 Smim7 Snora44 Snord47 Snrpa1 Snu13 Snx2 Snx5 Sp100 Sp110 Sp140 Sppl2a Srgn Srsf11 Ssh2 Stat1 Stat2 Stat3
Stk17b Stk38l Stt3a Sypl1 Tagap Tap1 Tapbp Tax1bp1 Tcf4 Tcp1 Tgif1 Tgtp1 Thrap3 Tiparp Tiprl Tlr7 Tmbim6 Tmem50a Tmem50b Tnfaip3 Tor1aip1 Tor3a Tra2b Trafd1 Trav19
Trim25 Trim30a Trim30d Trim34a Trim56 Tsc22d3 Tuba1b Tubb2a Tut4 Txn1 Tyrobp Ubc Ube2j1 Ubl3 Unc93b1 Usp18 Usp25 Uvrag Vbp1 Vcpip1 Vps37b Wac Wdr43 Wnk1 Xaf1
Xrn2 Zbp1 Zbtb10 Zcchc9 Zfp36l1 Zfp318

Down-regulated or lower (244):
Cops9, Rps28, Sdhc, Atp5mf, Metap1, Nabp1, Vpreb1a, Cd52, H2ac22, Grap2, Cotl1, Med11, Ttc3, Spop, Dynlrb1, Dgka, Tecr, Erg28, Nrp, Gstp1, H4c9, Rhog, Stk38, Dgkz, Ssu72,
Acbd3, Snx14, Serinc4, Dusp22, Snord3b4, Cd8b1, Fkbp2, H2ac19, Ppp2r5a, Themis, Rbm38, Cers2, Tesk1, Rassf4, Mrps26, Lcp1, Znhit6, Fndc9, Hypk, 5730408K05Rik, HIST1H2AP, Drap1, Fbxl14, Ywhah, Ppt1,
Gm8580, Gtf2i, Mir103-2, Rasal3, Ikzf1, Arf3, Arl4c, Arhgap4, Bcap31, Egr2, Timm8b, Gm10548, Hnrnph3, Pebp1, Hsd11b1, Snora23, Snord82, Rps16-ps2, Pdap1, Trav9d-3, Trgv6, Lcp2, Nsmce2, Rn4.5s, Septin1,
H4c4, Tspan32, Serf2, Rsrc2, Scnm1, Dnajc3, Ndufa1, Rab8b, H2ac7, Rs5-8s1, Tent4b, Snord49b, Nap1l4, Rnasek, Rasgrp1, Arhgap9, Il6st, Tma7, Srsf10, Etfb, Cxcr3, Cd3g, Rbm4, Nacc1, H2bc13,
Bod1l, Emp3, Kbtbd11, Thy1, Fxyd5, H2ac23, Sumo1, Lgals1, Gm15455, Sting1, Acadm, Cd3d, Prkacb, Spcs1, H2ac21, Ndufa2, Golt1b, AY036118, Klf7, Snord55, Dnmt1, Ccnd2, Rpl29, Rap1a, Chd3,
H4c3, Pura, Lsp1, Fgfr1op2, Rtn3, Mob3a, Bex3, Dnajc8, Vasp, Pfdn2, Rbm5, Spred2, H4c2, H2bc23, Aatf, Ppp1r14b, Septin9, Ldb1, Arl6ip4, Arhgef1, Spast, Tram1, Pold3, Srpk1, Akap8,
H4c1, Ctsw, Vps26b, Ranbp9, Atf7ip, Art2b, Sptssa, Ccndbp1, Anp32a, Xpa, HPVC-PS, Cd27, Cox6b1, Tcf7, Stmn1, Itk, Ddit4, Mgst2, Snrnp25, Arrb2, Trp53, Arl1, Leprotl1, Myl6, Selplg,
Snord104, Snrpd3, H2bc7, Lasp1, Chmp2a, Smc4, Creb1, AB124611, S100a10, Itgb2, Fam50a, Xcl1, Snrnp70, Cd5, Ccdc125, Hsph1, Bnip3l, Lef1, Ccdc25, Cox7c-ps1, Pnn, Dync1i2, Rnf169, Cox6c, Dapl1,
Snrnp35, Scarna17, Cd82, Ptms, Tox, Chd4, Ss18, H4c14, Rn7sk, Cd3e, Cd2, Ifi27, Usf2, Prps2, Snapc5, Ift80, Chordc1, Sec11a, Acyp1, Gpatch11, Ftl1, Otulinl, Pfn1, Surf4, Anapc11,
Map1lc3b, Lck, Ccr9, Serbp1, Fyb1, Hnrnpf, Rsl1, Slc7a6os, Dynll1, Gm6195, Fyn, Dctn5, Cd48, Rsu1, Cd8a, Pak2, Lat, Ost4, Hapstr1
